# CPC006 EFO27 6H-manumycin a-10.0

Organism: Homo sapiens
Source: Enrichr library LINCS L1000 Chem Pert
Set type: genes differentially expressed after treatment with a drug or compound
Resource: https://clue.io/

Up-regulated or higher (172):
ACTG1 ADA ADAMTS7 ADGRE5 ADRA1A AK2 AKAP8L ALX3 ANK1 APBA1 APOE APPBP2 AQP1 ARHGAP33 ARHGAP35 ARIH1 ARL4D ASCC1 ATG9A ATP5MJ ATP6V0A1 AURKA B3GALT2 BAP1 BBX
BIRC3 BMAL1 BSPRY BTD C11orf71 C1orf35 C21orf91 C5 C6orf62 CA4 CA6 CACNA1I CALU CALY CARMIL1 CASP1 CCDC59 CCHCR1 CCL25 CCND1 CD44 CGREF1 CH25H CHRNA9 CILP
CLCNKB CNOT6 COL1A1 COPZ2 CORO1A COX7C CPA2 CPN2 CRIPT CSNK2A1 CYP51A1 DCAF11 DENR DERA DICER1 DKFZP434A062 DLEC1 DNAI2 DPT DRD1 DSN1 EAF2 EDEM3 ELAC2 EN1
ERG FAIM FAM234B FN1 FOSL2 FOXC2 FSCN1 FZD9 GDI2 GPR22 GREM2 GTF2E2 GULP1 GYG2 HAX1 HDAC6 HDGFL3 HEBP1 HEMK1 HGD HIGD1B HLF HLTF HNF4G HOXB8
HSP90B1 HSPH1 IFNA2 IGFBP1 IGFBP2 IGHM IL13RA1 ISOC1 ITFG2 ITGB3 ITGB4 KCNJ16 KCNMA1 KIF5C L1CAM LAMB4 LAP3 LHX1 LLPH LMO4 LOX MNAT1 NABP1 NOTCH1 NPEPL1
NPHP4 NR0B1 NR0B2 NR2F6 NREP NRXN2 OPRM1 PHGDH PKP3 PLCB3 PLXDC1 PNLIPRP2 POLD4 POLE2 PPARG PPP1CA PRCP PRDM5 PRP4K PTK2B RAB11FIP2 RECK REEP4 REEP5 RPA1
RREB1 SLC26A1 SPACA9 ST3GAL6 SYNGR3 TANK TBC1D1 TBC1D9 TCP10L3 TGM3 TMEM231 TMT1A TNK2 TOR1AIP1 TP53BP1 TRPM3 VWA7 WASHC3 XK ZNF329 ZNF586 ZNF768

Down-regulated or lower (38):
ACAA2, ACO2, APRT, ARHGAP26, ARID5B, BABAM2, CAPNS1, CD55, CHIC2, CLDN7, CNOT4, COG7, COL5A1, DAXX, DRAM1, EGFR, EHD2, FBLN1, FERMT2, FKBP4, IPO9, JMJD6, KCNF1, KRT8P12, LMX1B,
MVB12B, NRG1, OXCT1, PAX8, PIGH, PMAIP1, PSMA7, RABGAP1, RPN1, TBP, TMEM267, WDR26, ZSCAN12
